Sarcoidosis C0036202 human GSE2657 sample 12
Homo sapiens, Enrichr library Disease Perturbations from GEO

Study: GSE2657
Set type: genes differentially expressed in disease samples or models against controls
Resource: http://www.ncbi.nlm.nih.gov/geo/

Up-regulated or higher (413):
CBFB, COX7A2, PRDM1, CAPN2, MYO1F, ATG2A, RNF103, PASK, SIAH2, DDIT3, CYFIP2, NPIPB3, EEF2, TOB1, GNAS, HLA-A, SERPINB1, TRBC1, FOS, HBB, PIM1, RPS27, MYH9, SPOCK2, TMEM131L,
EIF4B, ATP5ME, PRTN3, TMEM123, BTG2, CFL1, RUNX3, RBM3, KLF9, ADAM19, EIF3M, MT2A, GTPBP6, ARPC2, XBP1, RIPOR2, LITAF, IER2, IRF1, IL11RA, GNB1, IFITM3, CCNI, EIF4A2, DGCR6L,
FTH1, RPLP0, SRSF6, HSP90AA1, MAPK8IP3, SDCBP, TAB2, NDUFB8, EIF4A1, CAPZB, SLC25A6, PLK3, CD74, PKM, FASN, PCBP2, UBE2S, KARS1, PGK1, MPO, COX8A, B2M, HMGB2, HINT1, VAMP2,
TRPC4AP, DNAJB6, GAPDH, EOLA1, AP2M1, USP32P1, SLC5A6, RNASE3, IL10RA, TOMM20, ARID5A, KRT10, HLA-DPB1, ANP32B, STAT1, ATF4, S100A9, PSMB1, TAF10, COX6A1P2, JUND, BIN1, CLDND1, IMPDH2, STAT4,
SKAP1, DKFZP586I1420, HNRNPK, H1-10, COX4I1, ZC3HAV1, NAP1L4, LPIN2, TUBA1A, NFKBIA, LDHA, JUNB, MTHFD2, RBM38, USF2, NUCB1, RPRD2, IL2RG, RPL10A, RPL24, ITK, SNRPB, KLF6, DEFA3, MIF,
CRIP1, PRDX1, ARHGEF7, TPR, NDUFV1, IL32, DUSP2, ARFGAP2, DUSP1, S100A11, NRDC, LSP1, ANXA1, RAB13, ICOS, DNAJB1, TRA2B, HBA1, ZYX, BTG1, TMED2, HEBP2, UBC, HNRNPA1, DUSP8,
HCLS1, TAGLN2, LOC642817, TAPBP, FUS, ITGB7, CD5, YBX1, DDX5, OTUB1, VIM, CD47, LRRC37A3, ADAM8, FLNA, NDUFA1, CREM, RPS4X, FLT3LG, PLP2, PSME1, CRYBG1, OGT, TUBA4A, CSNK2B,
NME2, TRADD, RNASE2, H3P6, PDE4B, NEDD8, TSC22D3, CAPG, HLA-E, LAPTM5, CAPNS1, RBMX, SRGN, CTSG, YWHAQ, CLSTN1, MT1F, ZFP36L2, BUD31, DENND2B, BCL3, IST1, GMFG, MXI1, EZR,
PSAP, GPI, PSMD3, DDOST, SARAF, SDHA, HLA-F, IFITM1, LTB, MCM6, TUBB2A, CXCR4, LAMP1, KCNAB2, GALT, SEPTIN2, SSR4, SLPI, FNBP1, EIF3G, JUN, JTB, HSPD1, IFITM2, CEBPB,
RNPEP, UPP1, PER1, ARL4C, HNRNPH3, DNAJA1, CD52, BBLN, DEFA4, MCL1, SF1, TSPYL2, CD55, TRAPPC6A, PSME2, RPL23, CS, LRP10, CYLD, PTGER4, HDGF, CD3E, SUMO3, ALOX5AP, WAS,
TUBB4B, HMGN2, GOLGA8A, ACTN4, ARHGAP4, DDB2, ATP6V0C, ENO1, TLE5, ZNF101, CALM1, P4HB, CD6, EIF1, YWHAB, CYTH1, PABPC4, OSBPL8, MAL, RPL28, ANAPC5, S100A4, PPP1R15A, SEC61B, ODC1,
MAPK1IP1L, ADD3, BHLHE40, AZU1, PGAM1, PFDN5, ZSWIM8, TSPO, TBC1D2B, OS9, NME1-NME2, PDE4D, DRAP1, PPIB, SGSH, RHOA, ATP5PD, CD99, ARPC1B, NDUFC1, ICAM3, TMSB10, RACK1, ARHGEF18, RPL35,
HSP90AB1, PIM2, LRRFIP1, WBP2, MAP4K1, MAPK3, NFKB1, VOPP1, SLC25A36, STK24, TENT4A, CDKN1A, CTSH, RERE, CLK1, FOSL2, IDI1, VDAC3, G3BP2, ARHGDIA, HSPA1A, ZFP36, NDUFS5, PBXIP1, DAZAP2,
SORL1, PTBP1, MAF, BCAP31, ACP1, S100A8, PFN1, H3-3B, DUT, HNRNPUL1, POM121, NR4A2, NUCLEOLIN, FBXO7, CD53, PNPLA2, ATP5MC3, COX6B1, RPL36AL, ALDOA, SOD1, PLCL2, ENC1, CBX4, SET,
CD69, UBB, ACAP1, NXF1, SNRNP70, LMNA, HLA-J, RPL36A, NR4A1, TCEA1, CSTB, SIK1, SLC67A1, TNFAIP3, DUSP5, EIF4H, SRSF4, GABARAP, YWHAZ, S100P, DAD1, KIF21B, EIF3B, UQCRQ, BPI,
BNIP2, FOSB, CEBPA, ELANE, ARID5B, PIEZO1, LGALS1, U2AF1, JOSD1, PIK3IP1, CIRBP, EEF1B2, DYNLT1, COX6C, JARID2, SRSF2, AHNAK, SLC2A3, EMP3, HLA-G, HSPA5, MBNL1, SUMO2, NAP1L1, MINK1,
CD37, KHDRBS1, HSPA1B, LYZ, RGS1, RGS2, NDUFB1, SUGP2, ISG20, ANXA2P3, ULK1, COX7C, UCP2

Down-regulated or lower (187):
ACTB, ACTG1, ACTN1, ACVR2B, ADGRG1, ANXA6, AP2B1, ARHGAP25, ARHGAP45, ARHGEF2, ARR3, BANF1, BBC3, BTN2A1, BTN3A2, CARM1, CCL5, CCR7, CD247, CD27, CD8A, CD8B, CDC25B, CDC42, CORO1A,
CPNE1, CRLF3, CSNK1E, CST7, CX3CR1, CYB5R3, CYBA, DAXX, DEXI, DGKZ, EEF1A1, EEF1A2, EEF1G, EHD1, FAU, FCMR, FTL, GNLY, GPAA1, GPER1, GRM4, GTF2IP1, GUSBP3, GZMA, GZMB,
GZMH, GZMK, GZMM, H2AC18, H2BC14, H4C3, HAP1, HDAC1, HLA-C, HLA-DRB3, HSPB1, IGHV3OR16-13, IKZF1, IL7R, ITPKB, JADE2, KDM5D, KLRC3, KLRG1, KLRK1, LCK, LOC100293559, LPCAT1, LRCH4, MATK,
MGAT1, MGRN1, MYC, MYL6, NEK9, NKG7, PCBP1, PGAP2, PLEC, PLEK, PLOD1, POGZ, PRF1, PRKACB, PRKD2, PRPF6, PSD4, PTPN6, PTPRCAP, RGS14, RNF167, RNF4, RPL10, RPL11, RPL12,
RPL13, RPL13A, RPL14, RPL17, RPL18AP3, RPL19, RPL21, RPL23A, RPL27, RPL27A, RPL3, RPL30, RPL31, RPL32, RPL37, RPL37A, RPL38, RPL4, RPL41, RPL5, RPL7, RPL8, RPL9, RPLP1, RPLP2,
RPS10, RPS12, RPS14, RPS15, RPS15A, RPS16, RPS17, RPS18, RPS2, RPS20, RPS23, RPS25, RPS27A, RPS29, RPS3, RPS3A, RPS4Y1, RPS5, RPS6, RPS7, RPS8, RPS9, RPSA2, S1PR4, SART3,
SEPTIN9, SIT1, SMARCD2, SMARCE1, SNORA21, SPCS2P4, SPN, SPNS1, SPTAN1, SRRM2, ST3GAL2, ST6GAL1, SYN1, TADA3, TAF15, TAOK2, TARP, TGIF2, THEMIS2, TLN1, TMBIM6, TMED9, TMEM63A, TMSB4X, TNFRSF1A,
TOMM7, TPT1, TRAC, TRAF3IP3, TRAJ17, TRBC2, TSC22D4, TUBB, TUFM, UBXN1, UQCRB, ZNF146
